Set: Paradoxical Association Tet Hypomethylation GSE134396 1
Species: Mus musculus
Database: Enrichr library RNAseq Automatic GEO Signatures Mouse
Study: GSE134396
Set type: genes differentially expressed between conditions of a GEO RNA-seq study

Up-regulated or higher (250):
1700012B07Rik Abhd17c Abi3bp Ace Acvr2a Adam12 Adgra3 Adgre1 Adgre4 Akr1e1 Alox12 Angpt1 Ap3s1 Apba2 Apoe Apol7b Atp6-ps Bspry C1qa C1qb C1qc Capn3 Cavin2 Cbln2 Cd200
Cd38 Cd83 Cd9 Cdh18 Cdh2 Chil3 Ckb Cldnd1 Clec1b Clec4e Clec4n Clu Cnnm2 Colgalt2 Cpm Cry1 Dapl1 Dennd4c Dhrs3 Dkk3 Dpysl3 Dusp16 Emilin2 Eml6 Enpp4
Etv5 Exosc6 Faah Fam135b Fam167a Fbxo27 Fcgr4 Fcna Fcrla Flt4 Fras1 Galnt2 Gch1 Gm10146 Gm16077 Gm16270 Gm19125 Gm2a Gm5475 Gp1bb Gpat3 Gpm6b H2-Eb2 H2-Oa H2ac13
H2ac15 H2ac19 H2ac20 H2ac22 H2ac23 H4c12 H4c18 H4c8 Hba-a2 Hbb-bt Hoxd1 Hp Hs6st2 Igha Ighd Ighg3 Ighm Ighv1-22 Ighv1-26 Ighv1-4 Ighv1-42 Ighv1-53 Ighv1-54 Ighv1-7 Ighv1-72
Ighv1-76 Ighv1-81 Ighv11-2 Ighv14-2 Ighv14-3 Ighv14-4 Ighv2-2 Ighv2-9 Ighv3-8 Ighv4-1 Ighv5-16 Ighv5-17 Ighv6-6 Ighv7-1 Ighv7-3 Ighv8-12 Ighv9-1 Igkc Igkv10-96 Igkv12-38 Igkv12-41 Igkv12-44 Igkv12-89 Igkv13-84 Igkv14-126
Igkv16-104 Igkv19-93 Igkv2-109 Igkv3-12 Igkv3-2 Igkv3-5 Igkv3-7 Igkv4-55 Igkv4-80 Igkv4-86 Igkv5-43 Igkv6-15 Igkv6-20 Igkv6-32 Igkv8-27 Igkv8-28 Igkv8-30 Igkv9-124 Iglv2 Il13ra1 Il17re Il9r Itga2b Itgax Jchain
Kalrn Kcnk1 Kcns3 Klf2 Krt6b Lcn4 Loxhd1 Lrrn4 Ltb4r1 Lysmd2 Lyz2 Marcks Marco Hgf Mmp25 Mmp8 Mmp9 Mmrn1 Mpeg1 Myl9 Nek10 Nhsl2 Nipal1 Nr1d1 Ear2
Nrgn P2ry1 P2ry13 Parm1 Pcsk1 Phtf2 Ppfibp2 Ppm1k Ppm1l Ppt2 Prr5l Prss12 Psd2 Ptges Ptprf Ramp3 Rbpms2 Rem2 Renbp Ret Retnlg Rnf43 Rom1 Rps3a2 Rps3a3
Ryr2 Cd36 Scml4 Scn8a Sdc1 Selenot Sema4c Sema5a Serp2 Serpinb1a Siae Slc11a2 Slc24a3 Gda Slc5a6 Slc6a4 Slc8a1 Slitrk6 Snai3 Snca Snn Spaca6 Spi1 Stk38 Tgfbi
Thbs1 Timd4 Tjp3 Tlr13 Tmem176a Tmem176b Tmtc2 Tnfrsf25 Trav6d-5 Trbv13-2 Treml1 Treml4 Trgc3 Trpm1 Tsc22d1 Unc5c Vmn2r26 Vwf Wdr72 Wnt10a Zan Zfp128 Zfp318 Zfp770 Zfp870

Down-regulated or lower (250):
2900026A02Rik 5830417I10Rik Abtb2 Acly Adam19 AIM1 Akap12 Als2cl Ankrd12 Anxa11 Ap1m2 Arid5a Ascc2 Asphd2 Atrnl1 Atrx Atxn1 Baz1a Bhlhe40 Bicdl1 Birc2 C920009B18Rik Ca12 Capn2 Carhsp1
Casp3 Casp7 Casp8ap2 Cbx3-ps6 Ccnyl1 Ccser2 Cd47 Cdk2ap1 Celsr1 Chd4 Chd7 Cish Ckap5 Cldn34c2 Clec2i Crat Crem Ctnna1 Cysltr2 Dek Dennd5a Dhx29 Dnmt1 Dock8 Donson
Dpp4 Drosha Dusp10 Dync2li1 Dynlt3 Eci1 Eeig1 Ehbp1l1 Ehhadh Eif2ak2 Eprs1 Eps8l1 Ero1b Errfi1 Fgr Flot2 Fnbp1l Fosl2 Foxred2 Frmd4b Fuom Fyb1 Galm Galnt6 Gas7
Gbp2 Gbp3 Gem Glrx Gm10177 Gm10518 Gm20537 Gm6457 Gngt2 Gon4l Gpr171 Gramd2b Gsdmd Gtf2h1 Gvin-ps4 Gvin1 Gvin2 Gzma H1f0 H2-K1 H2-Q6 H2-Q7 H4c17 Hemk1 Herc1
Herc2 Hip1 Icam1 Icosl Ifih1 Il21r Il2rb Il4ra Irf8 Itpa Itpr1 Itpripl2 Jak2 Kcnk5 Kdm4dl Kif13b Kirrel3 Lime1 Lmbr1 Lpcat1 Lpin1 Lpxn Ly6a Map4k3 Mfsd6
Mical2 Mid1ip1 Mink1 Mlkl Msl3l2 Mx1 Myo9b Nacc1 Natd1 Ncoa1 Nemf Nfkb2 Nin Nlrc5 Nos1 Notch1 Nudt22 Osbpl1a Osm Parp4 Parp9 Pck2 Pdcd1 Pde4a Pde4d
Pde4dip Pgs1 Pi4k2b Pik3c2a Plaat3 Plekha7 Plekho1 Plekhs1 Pnpt1 Ppa1 Ppp1r12a Ppp1r3b Prf1 Prickle3 Prnp Prodh Ptpn22 Ptprc Pvr Rad23a Ralbp1 Rapgef2 Rbm10 Rbm19 Rbms1
Rbpj-ps3 Rdx Rnf149 Rpa1 Rpl23a-ps3 Rps27rt Rrad Rragd Sccpdh Selenon Serpina3g Sesn3 Sgsh Slain1 Slc25a24 Slc43a3 Slc6a13 Slk Smg5 Snx10 Socs1 Socs3 Sorl1 Sp140 Spock2
Srebf1 Ssh2 Ssh3 Ssx2ip St8sia1 Stat3 Susd3 Svil Tfpi Tgtp1 Tln1 Tm6sf1 Tma7 Tmem63a Tmf1 Lcp1 Tpr Traf1 Traf4 Trafd1 Traj22 Traj23 Traj31 Trak1 Trgc4
Trgv4 Trim30d Ttc39c Ttl U2surp Usp33 Vps13a Vps54 Vwa5a Wdfy2 Wsb2 Xlr4b Xpnpep1 Ybx3 Zbtb21 Zbtb38 Zcchc14 Zfp141 Zfp382 Zfp422 Zfp518b Zfp760 Zfp91 Zfp968-ps Zmynd11
